Experiment: MYC OE U2OS HUMAN GSE59819 RNASEQ DOWN
Species: Homo sapiens
Database: ChEA3 benchmark signatures
Content: genes that go down after a single transcription factor is knocked out, knocked down or overexpressed (GEO study)

Genes (383):
ABCB1, ACACA, ACLY, ACTG1, ADRM1, ADSL, AGO1, AHCTF1, AHCY, AK2, AKR1B1, ALDOA, AP1M2, ARFGAP3, ARL6IP4, ASNS, ATF4, ATP5F1A, ATP5F1B, ATP5F1C, ATP5F1E, ATP5MC3, ATP5PB, ATP5PO, B4GALT2,
BAZ1A, BCAP31, BCL2L1, BLTP2, BOP1, BTN3A3, CAV1, CAVIN1, CCT2, CCT3, CCT4, CCT5, CCT6A, CCT7, CCT8, CDC20, CDC37, CDC42, CDK4, CEBPZ, CFL1, CHCHD2, CHORDC1, CIAO1, CLIC1,
CLU, COTL1, COX7C, COXFA4, CSDC2, CSDE1, CSE1L, CT45A1, CT45A3, CYC1, CYCS, CYP51A1, DDB1, DDIT4, DDX1, DDX18, DDX21, DDX54, DHCR24, DHCR7, DHX37, DKC1, DNAJC2, DNTTIP2, DRAP1,
DSTN, EEF1A1, EEF1A2, EEF1B2, EEF1D, EEF1G, EEF2, EIF3B, EIF3C, EIF3CL, EIF3I, EIF3M, EIF4G2, EIF4H, EIF5A, EIF5B, ENO1, FABP5P11, FARSA, FAU, FBL, FDFT1, FKBP4, FOXM1, FTH1,
FTL, FTSJ3, G3BP2, GAPDH, GDI2, GFUS, GHITM, GLO1, GNL2, GOLGA4, GPS1, GPX4, GSTP1, H2AZ1, HDGF, HDLBP, HINT1, HMGA1, HMGB1, HMGCS1, HMGN2, HNRNPC, HSP90AA1, HSP90AB1, HSPA1A,
HSPA1B, HSPA4, HSPA8, HSPD1, HSPE1, HSPH1, IARS1, IL32, ILF2, IMPDH2, INTS13, IPO11, IPO5, IRAK1, JPT2, KARS1, KIAA0930, KIF1C, KPNB1, KRT80, KRT81, LAS1L, LDHA, LDHB, LMNB2,
LONP1, LPCAT1, LRPPRC, LTN1, MAF1, MAGEA4, MARS1, MDH2, MFN2, MLF1, MRPL12, MRPL3, MRPL4, MRPS16, MRPS23, MT-ATP6, MT-CO2, MT-CO3, MT-ND3, MTCH1, MTREX, MTRNR2L1, MTRNR2L12, MTRNR2L8, MVD,
MYBL2, NDUFB9, NDUFS5, NDUFV1, NES, NHP2, NME1-NME2, NME2, NOC2L, NOC3L, NOL6, NOL8, NPM1, NRBP1, NSMF, NUCLEOLIN, NUP155, OAZ1, OTUD6B, PA2G4, PABPC1, PAICS, PCLAF, PDCD2, PEA15,
PEG3, PES1, PGAM4, PGD, PGK1, PHB1, PHB2, POLD2, POLR3G, PPA1, PPIA, PPIB, PPP1R14B, PRDX1, PRELID1, PRMT1, PRPF19, PRPF40A, PSMA1, PSMA2, PSMA4, PSMA5, PSMA6, PSMC3, PSMD14,
PSMD3, PSMD4, PTK2, PTMA, PTPN18, PTPRF, PUF60, PYCR1, RABL6, RACK1, RAN, RANBP2, RANGAP1, RB1CC1, RCC1, RHOA, RHOB, RIC8A, RMRP, RPL11, RPL12, RPL13A, RPL14, RPL15, RPL17,
RPL18, RPL18A, RPL19, RPL21, RPL22, RPL23, RPL26, RPL27, RPL27A, RPL28, RPL29, RPL30, RPL31, RPL32, RPL34, RPL35, RPL35A, RPL37, RPL37A, RPL38, RPL39, RPL4, RPL5, RPL6, RPL7,
RPL7A, RPL7L1, RPL8, RPL9P8, RPLP0, RPLP1, RPLP2, RPS10, RPS11, RPS13, RPS14, RPS15, RPS15A, RPS16, RPS17, RPS18, RPS19, RPS2, RPS20, RPS21, RPS23, RPS24, RPS25, RPS26, RPS27,
RPS27A, RPS29, RPS2P5, RPS3, RPS3A, RPS4X, RPS5, RPS6, RPS7, RPS8, RPS9, RPSA, RRM2, RRP12, RRP7A, RRP9, RSL24D1, RUVBL2, S100A10, S100A9, SARS2, SCRIB, SEPTIN9, SERBP1, SHMT2,
SLC25A39, SLC25A5, SLIRP, SND1, SNRNP200, SNRPG, SNX17, SOD1, SOD2, SPPL2B, SQLE, SRP72, SRPK1, SSRP1, ST13, STIP1, STOML2, SUB1, TAGLN2, TARS1, TASOR2, TCP1, TFRC, THOC5, THOP1,
TMSB10, TNPO1, TOMM5, TPI1, TPM2, TPM3, TRAF1, TRIM25, TSPO, TTLL12, TUBA3C, TUBB2B, TXNRD1, TYMS, UBA52, UBB, UBC, UQCRH, UQCRQ, USP15, USP46, UTP20, VARS1, WDR36, WDR43,
WDR46, XRCC5, YBX1, YKT6, YWHAG, YWHAQ, ZHX1, ZNF598
